Organism: Homo sapiens
Source: Enrichr library RummaGEO DrugPerturbations 2025
Set type: genes differentially expressed after treatment with a drug or compound
Resource: https://rummageo.com/

Up-regulated or higher (46):
AAK1, APOL3, AQP3, ARHGEF12, ARHGEF2, CABLES1, CRYBB1, DDIT4, EEF1A1, EEF2, GALM, IGFBP3, INPP4A, ITGB7, LEFTY2, LITAF, LMAN1, LPXN, MAN1A1, MYC, MYO5A, NAP1L1, NHERF1, NOTCH2, NUP210,
PDCD4, PHACTR1, PRDM1, PTEN, RNF10, RNF207, RPL26, RPS18, RPS19, RPS2, SCD, SEC11C, SFTPA2, SREBF1, ST3GAL1, TGM2, TMEM135, TRIM31, UBE2G1, UBE2J1, USP48

Down-regulated or lower (1015):
SMC3, GPRC5D, FBXL3, RFC2, ACER3, TUBB4B, ZNF219, CASP2, CMBL, RAPGEF2, TGFBR3, MYH10, DGCR8, CD36, TET1, KIAA0930, OGFRL1, ARHGAP27, HLTF, DLGAP5, SIN3A, ACTR2, NR3C1, XRCC2, CADM1,
TMEM164, ARF6, TENT5C, BRD3, GLDC, CCDC134, TEX15, TPX2, PBXIP1, ARHGAP31, DDAH1, TOPBP1, LAMA5, LRRC8A, RRBP1, MCM3, MYO1D, PHLDA1, LLGL1, MCM4, PECAM1, ITGB8, SVIP, HBEGF, PDLIM2,
PLK2, ANO5, CDK14, SUN1, TOP6BL, PPARGC1A, TCF19, TONSL, CPLANE1, AHNAK, GNB5, CAMK4, HOXA5, DSCC1, SOWAHA, IGF1, TSPAN7, TEDC2, ABI1, ITGA6, ANKRD10, CDK1, TLCD4, FOXP1, ATAD5,
NUP205, CBX3, TXNDC5, MEI1, SPIN4, HNRNPUL1, TGFBR2, SMC1A, CIP2A, AASS, SGK1, SP3, EVC, EMID1, XRCC5, UBTD2, CBLN2, SLC19A1, RAB36, CEP78, FARP1, MYO19, C12orf75, SRGAP2, HJURP,
PTK2B, ORC6, NCAPD2, CD9, PDE7B, FXYD5, ITSN1, POLE, ARHGAP33, ZNF703, PBK, ATP8A1, KIF5A, CYFIP1, CDH2, HLA-DRA, NATD1, SRSF10, PDE5A, TP53I11, MRTFB, MCM6, BAIAP2L1, MAPK13, SKA3,
BTG1, FMN1, ADI1, PRSS16, KIF23, MMS22L, SPPL2B, ARHGEF26, CLSPN, PRMT2, MIS18A, CKAP5, CCDC18, CYP20A1, RECQL4, CRB2, PRKAR2B, PTPN18, SCAMP5, UBA2, PIGN, TMEM43, RBL1, TWSG1, RAB33B,
MTCL1, OCLN, PBX3, LRRCC1, ACTG1, PCM1, MYO5C, CENPL, IVNS1ABP, BCL7C, SFMBT2, GNAI1, FIGNL1, PMEPA1, ATAD2, IL6R, LPCAT1, LRRC45, CTPS2, CHRNA5, NDFIP2, ZBTB38, LPIN2, GRK2, CMIP,
POLA1, TBCD, HLA-E, PER2, CDC45, WIPF1, MYH9, RBFOX2, OBI1, SESN3, ECT2, MEF2C, SYK, GINS1, CLEC7A, DEK, NRAS, SLBP, SSRP1, GJB2, PRKCA, RPS6KA4, NEGR1, NF1, CENPE,
SMC5, LARGE1, ARAP2, LEMD3, ALYREF, CTSC, TMSB4X, SESN1, MASTL, CRTC3, PDE3B, CDV3, NCAPH, ITPKB, TCF7L2, TYMS, NUP155, KPNA2, PDIA6, USP1, JCHAIN, DSCAM, ARID5A, CIRBP, CENPO,
TPM4, QPCT, C21orf91, STK38L, HPSE, PTPN3, DEPDC1, HMGB3, NFKB1, STK4, ADA2, TEAD1, PEA15, DONSON, DCLK1, NCAPG, PRKD3, SOX2, RBBP7, SELENON, TFRC, BCL6, RAD51D, GNPTAB, DAZAP2,
CD59, PPIG, NEO1, NAGK, BRCA1, SNX5, GEN1, GAB2, ARHGAP11A, EXO1, KLF6, PYGO1, SRC, RMI1, HRH2, LMO7, RAP2B, TMOD1, CYB5R3, DIAPH3, ESPL1, PCP4, EZH2, PTBP3, BARD1,
CNTN1, BCL2L1, DEPTOR, MED13L, H2AZ1, CDC42BPA, MKI67, TAB2, LAX1, RB1, P2RY10, TLR7, SCAPER, LPGAT1, KIFBP, CBFB, GTF2A1, GPRIN3, POPDC1, ENOSF1, MINDY2, CALHM2, PTBP1, HMCES, DERA,
WSCD1, VIM, PTCHD1, WWC3, LUZP1, CPT1A, POLD1, FZD6, ARL6IP1, MSI2, EHD4, SPATS2L, RAD54L, ZWINT, LMNB1, IQGAP1, LGALS1, UVRAG, UGT2B17, CD109, HP1BP3, NEURL1, CYBRD1, LMO4, ABCA7,
MSL1, KCNQ3, RAPH1, SRP9, ID2, RIN3, SFXN1, NUP188, TAF9B, CFH, RAB3IP, FNIP2, LIMA1, TCF7L1, PSTPIP2, TIMELESS, KCNJ11, MTMR10, SHCBP1, WDR90, CYTH2, RGS1, WDR62, TNFAIP8, TBL1X,
BLM, MEX3D, EIF4A2, CNEP1R1, SMAD1, TRA2B, MCUB, PAQR4, IFIT1, GXYLT1, TOR3A, TEC, TP73, BCL9L, XPO1, CREG1, CCNF, HMG20B, TRIOBP, CENPH, GINS4, LGI2, RANBP1, NAMPT, GAS6,
MYL12A, KCNQ1, MALT1, MTBP, SRRM2, OTULINL, CENPK, CEP55, CBX5, CAV2, C1orf226, CD34, RALGPS2, UAP1L1, PIK3R3, KITLG, CCND2, INCENP, MDC1, ENO2, REEP1, ZNF107, TRIM28, DPY19L1, ZNF521,
TCAF1, RAD21, ESRP1, BTK, DNAJC10, GPRIN1, CXCR3, MDFIC, CCND1, RFFL, SATB1, DAB2, CALM3, AKNA, SPAG5, KIF18B, TMEM255B, JPT2, OTUD3, ARHGAP19, STRBP, ZNF207, MCOLN1, ST6GAL1, NCAPD3,
GYG1, PSMC3IP, PDS5B, UBXN11, MSH2, HNRNPDL, E2F2, DHDDS, NCAPG2, H2AZ2, PDPK1, SUB1, MYO1E, SEPTIN10, BUB1, MED14, SCN9A, RUBCN, HMGB1, KHSRP, TEX9, MTUS1, LAMP5, TICRR, GPATCH11,
KNSTRN, ERCC6L, IQGAP3, SNTB2, MAN2A1, MCM8, HOXB3, WBP11, AUTS2, S100A11, HNRNPA2B1, MBNL3, PLK1, ASAP2, MAP4K2, ACOT7, TTC39C, SLC1A4, FAT1, MGAT5, CD276, PERP, FAM107B, TFAP2A, RRM2,
HIPK1, NFE2L3, TJP1, SF3B4, ITGA2, MTMR4, FANCE, RAB3B, ADAM10, HNRNPA0, SMIM14, TOP1, EMB, MTA3, ELAVL1, SIRT1, RFC5, SGCB, CAV1, HMGXB4, TDP1, PKP4, CENPF, SHTN1, CELF2,
CCL3, GLB1, HEMGN, PTPN12, ZNF704, NAV2, HSPB1, NEK2, FBH1, ZC3H12C, RCC2, PCLAF, SPRED1, KIF15, CCP110, C1orf198, KLF11, PLCG1, SEL1L, SFT2D2, PDIA4, ZNF215, VKORC1L1, YPEL1, DLG5,
BTBD3, ADD1, ELFN2, DUSP4, BUB1B, NENF, STIL, ZDHHC23, ZNF318, SRSF1, TIMP2, DSEL, IL16, DNAJC9, CHSY1, CLIC1, SH2D3C, UNG, LPP, DENND3, LLGL2, CASP8AP2, RASAL2, PLXNC1, KNL1,
DYNC2I2, FGF13, KIF20A, ATN1, CCNA2, ACVR1C, KIAA1549, CARD11, SDC2, MTMR1, TPM3, SCARB2, PTPRG, CHAF1B, RHPN1, NCMAP, CALM1, CRIM1, CCNB1, INIP, WEE1, SPCS2, DIP2A, POLD3, LAPTM5,
MYO9B, RGS2, SYNGAP1, PI4K2B, CKAP2, C3orf70, CCR1, DARS2, TELO2, CLDN10, TFDP1, ZDHHC20, AKT1, ZNF275, FAM111A, TMEM184B, UBALD2, PCNT, ZDHHC14, STK17B, ARL5B, NPNT, VANGL1, ADM, RAP1B,
ARID5B, NIN, NOTCH1, DPF3, ZNF367, NUP50, EEA1, KBTBD8, BASP1, CROT, SMC4, NHSL1, UXT, ZNF100, DTL, TPM1, ASRGL1, HCFC1, TRIP13, LCT, HAUS5, BDP1, RAPGEF5, MIDN, YWHAQ,
IGLL5, BCL9, RCAN3, TP53INP1, PBRM1, ANXA4, SEMA5A, MOB1A, PTMS, CTDSPL, YWHAH, DNAJC13, TMCC3, STAT4, RAB8A, NEMP1, GMPS, SELPLG, WNT10A, CSE1L, DHFR, ADAMTS15, ST8SIA2, FIRRM, PTMA,
SLC44A1, BRIP1, EPB41L2, ID3, KCTD3, PDCL, TWF1, DSPP, MCMBP, MARCHF6, STK32C, TPI1, RNASE1, COQ2, IL6ST, ARHGAP17, STARD5, HPCAL1, ANKRD33B, BTG2, CKAP4, PCNA, ADA, TMEM106C, SEPTIN8,
MELK, TIAM1, LCORL, ALCAM, MCM7, RALGPS1, SUZ12, ALOX5, MAP4K4, MTA2, HOOK1, MAP3K21, SLF2, RAD51AP1, TUBB, ACTL6A, KIF20B, HBD, KLHL5, CD48, SPTBN1, KANK2, REEP4, ISOC1, ASF1B,
CDC25A, ATP8B2, SYAP1, SEMA4A, FAM111B, MIS18BP1, DENND11, HECTD2, CCM2, ADGRB2, QSER1, DUT, SYNM, ST3GAL5, SLC25A21, PTPRK, GNB4, CTDSPL2, SH3PXD2A, F11R, ST8SIA4, NNT, MIA3, ESD, MAL2,
POGLUT3, CHEK1, NMT2, CCDC14, SORT1, MARCKS, PPP1R16B, CCDC71L, ILDR2, GFPT1, PLK4, MAN2A2, CX3CR1, STK39, TENT4A, PRC1, HES6, HMGN2, TRAM2, IQGAP2, NSD2, PRR18, NTRK2, NUAK1, SH3KBP1,
CD63, PHF19, MYBL2, ATL2, NCKAP5, HIVEP1, TCOF1, CNFN, ADTRP, PON2, HERPUD1, KIF1C, DCP2, FOXJ2, LMNB2, NDUFA6, FZD8, SELL, KIFC1, SOWAHC, CORO1C, PPP2R1B, HDGFL3, SLC25A5, NUSAP1,
SNX20, GTSE1, SEPTIN7, YY1, STAU2, MSH6, HELLS, U2AF2, ARL13B, STT3B, ITGA4, ITPR3, CENPI, PHF10, ARL6IP6, GNAQ, PRKDC, WDR41, ICMT, CTHRC1, TACC1, CCSAP, COBLL1, FEN1, HMGN1,
CD28, CCNE1, FKBP5, TBL1XR1, KIF11, SAMD1, ITGB1, GOLT1A, ACAP1, ARHGAP6, ANLN, ESCO2, COL9A2, TMEM170B, EDEM1, ST3GAL6, ETS1, RAB27A, PARD3, MYL6, GLUL, CSF2RB, MAD2L1, BDH1, HASPIN,
CDCA8, PRPS2, STMN1, SHMT1, AP2A1, SACK1D, SLFN11, HAT1, GDNF, SULF1, RAB11FIP1, SAP130, EMILIN1, KANSL1L, TRIP10, CBL, CDK5RAP2, SEPTIN6, TJP2, NUP160, TMEM121B, AURKB, ZFP91, SGO2, SEPTIN11,
DMXL2, ATP11A, POTEF, SPRED2, NUP93, FUS, UNC93B1, USP13, NUCKS1, JAZF1, CDC6, SAE1, NHERF2, PDXK, FZR1, GPX4, AKT3, ACTN4, HMGB2, SLAMF7, RASGRP3, LIN9, MAN1C1, CDCA7, MAZ,
CSTB, RRM2B, ADCY1, WDR76, MYL12B, TCIRG1, TUBA1B, SRGAP2B, SPC25, KATNBL1, SLC31A1, ARHGEF3, RND3, DPYSL2, FEM1B, TNFAIP3, WWC1, FANCA, DGKZ, ANKRD12, WLS, FANCG, TBC1D2B, MACC1, LMF2,
MTMR12, WDFY3, SLC2A3, ABCB10, BRD9, PNRC2, RRM1, TOP2A, UPF3A, UCP2, CEP152, ANO6, SPARC, E2F7, ANKRD52, H2AX, ARHGAP18, TXK, FAM161A, NRG3, TXNDC12, BMAL2, LRIG1, ITM2C, CDCA2,
CALU, HNRNPAB, ZMYM3, ATP1A4, FRMD6, UHRF1, WDHD1, SCAI, OSBPL1A, HDGF, CSNK1E, BMP8B, GALNT15, TMX1, NR5A2, SLFN13, CLN6, ATP13A3, FEZF1, LENG8, WDR1, FANCI, ITGA8, HACD2, LDHA,
ANP32B, SPTB, SLC4A2, CHD4, PSIP1, KCNH8, ADAM15, TMPO, RAB20, APLP2, JAK3, DOCK4, FN1, ZDHHC13, LSR, CD44, AMOTL1, FAM20B, MYO5B, OCRL, EMP2, MCM5, ASPM, CD58, CDK2,
SPCS3, KIF14, UBE2C, NUDT21, PTPRD, TXNIP, SLC25A15, IRF4, MTCL2, NDUFV2, TTK, CHAF1A, MCC, SLK, PKM, DACT1, CAMK2D, MCM10, SLAIN1, PWWP2A, ERMP1, TACC3, H3-3B, RECQL, PRELID2,
RTL10, E2F8, SLC38A2, IGF2BP2, FOXM1, SUV39H2, COL4A4, NASP, HNRNPD, DAPK1, KCNMB4, CXCL10, PRRG4, ZNF217, ODF2

Gene set: GSE178340 5 V 4 CARFILZOMIB HUMAN
Study: GSE178340
